24hr tamoxifen
Rattus norvegicus, Enrichr library TG GATES 2020

Set type: genes differentially expressed in rat or human cells and tissues after a compound
Resource: https://toxico.nibiohn.go.jp/english/

Genes (134):
- Net1 (neuroepithelial cell transforming 1)
- Acly (ATP citrate lyase)
- Cops9 (COP9 signalosome subunit 9)
- Igfbp1 (insulin-like growth factor binding protein 1)
- Esrrg (estrogen-related receptor gamma)
- Etnk2 (ethanolamine kinase 2)
- S100g (S100 calcium binding protein G)
- Ptgis (prostaglandin I2 synthase)
- Slco1a4 (solute carrier organic anion transporter family, member 1a4)
- Nr0b2 (nuclear receptor subfamily 0, group B, member 2)
- Fpgs (folylpolyglutamate synthase)
- Ltbp4 (latent transforming growth factor beta binding protein 4)
- Mdm2 (MDM2 proto-oncogene)
- Sltm (SAFB-like, transcription modulator)
- Rtn4rl1 (reticulon 4 receptor-like 1)
- Thrsp (thyroid hormone responsive)
- Aplnr (apelin receptor)
- Steap2 (STEAP2 metalloreductase)
- Mid1ip1 (MID1 interacting protein 1)
- Xrcc6 (X-ray repair cross complementing 6)
- Nampt (nicotinamide phosphoribosyltransferase)
- Nceh1 (neutral cholesterol ester hydrolase 1)
- Rarb (retinoic acid receptor, beta)
- Adipor2 (adiponectin receptor 2)
- Ifrd1 (interferon-related developmental regulator 1)
- Pklr (pyruvate kinase L/R)
- R3hdm2 (R3H domain containing 2)
- Aqp9 (aquaporin 9)
- Tgoln2 (trans-golgi network protein 2)
- Caprin2 (caprin family member 2)
- Acot12 (acyl-CoA thioesterase 12)
- Hsd17b2 (hydroxysteroid (17-beta) dehydrogenase 2)
- Mknk2 (MAPK interacting serine/threonine kinase 2)
- Jcad (junctional cadherin 5 associated)
- Ca2 (carbonic anhydrase 2)
- Dusp6 (dual specificity phosphatase 6)
- Fkbp4 (FKBP prolyl isomerase 4)
- Ptgr1 (prostaglandin reductase 1)
- Spink1 (serine peptidase inhibitor, Kazal type 1)
- Slc16a12 (solute carrier family 16, member 12)
- Grtp1 (growth hormone regulated TBC protein 1)
- Mal2 (mal, T-cell differentiation protein 2)
- Ugt2b1 (UDP glucuronosyltransferase 2 family, polypeptide B1)
- Slc5a1 (solute carrier family 5 member 1)
- Hmgn3 (high mobility group nucleosomal binding domain 3)
- Kctd11 (potassium channel tetramerization domain containing 11)
- Dapk1 (death associated protein kinase 1)
- Edil3 (EGF like and discoidin domains 3)
- Rtn4rl2 (reticulon 4 receptor-like 2)
- Nr3c1 (nuclear receptor subfamily 3, group C, member 1)
- Nr1i3 (nuclear receptor subfamily 1, group I, member 3)
- Ddhd1 (DDHD domain containing 1)
- Rcan1 (regulator of calcineurin 1)
- Cyfip2 (cytoplasmic FMR1 interacting protein 2)
- Hamp (hepcidin antimicrobial peptide)
- Cdc42ep1 (CDC42 effector protein 1)
- Nr5a2 (nuclear receptor subfamily 5, group A, member 2)
- Echdc3 (enoyl CoA hydratase domain containing 3)
- Fabp5 (fatty acid binding protein 5)
- Nudt4 (nudix hydrolase 4)
- Gde1 (glycerophosphodiester phosphodiesterase 1)
- Cxcl14 (C-X-C motif chemokine ligand 14)
- Acaca (acetyl-CoA carboxylase alpha)
- Plaat1 (phospholipase A and acyltransferase 1)
- Ceacam1 (CEA cell adhesion molecule 1)
- Cited2 (Cbp/p300 interacting transactivator with ED-rich tail 2)
- Acot2 (acyl-CoA thioesterase 2)
- Retreg1 (reticulophagy regulator 1)
- Pemt (phosphatidylethanolamine N-methyltransferase)
- Pabpc4 (poly(A) binding protein, cytoplasmic 4)
- Ctr9 (CTR9 component of Paf1/RNA polymerase II complex)
- Pilra (paired immunoglobin-like type 2 receptor alpha)
- Hyal3 (hyaluronidase 3)
- Sectm1b (secreted and transmembrane 1B)
- Gas5 (growth arrest specific 5)
- Cyp26b1 (cytochrome P450, family 26, subfamily b, polypeptide 1)
- Ppm1k (protein phosphatase, Mg2+/Mn2+ dependent, 1K)
- Glcci1 (glucocorticoid induced 1)
- Myo18a (myosin XVIIIa)
- Tmem106b (transmembrane protein 106B)
- CBM2
- Hes6 (hes family bHLH transcription factor 6)
- Card10 (caspase recruitment domain family, member 10)
- Scn1b (sodium voltage-gated channel beta subunit 1)
- Caprin1 (cell cycle associated protein 1)
- Vps36 (vacuolar protein sorting 36 homolog)
- Tbc1d14 (TBC1 domain family, member 14)
- Abtb3 (ankyrin repeat and BTB domain containing 3)
- Id2 (inhibitor of DNA binding 2)
- P3h2 (prolyl 3-hydroxylase 2)
- Paip1 (poly(A) binding protein interacting protein 1)
- Mturn (maturin, neural progenitor differentiation regulator homolog)
- Fads1 (fatty acid desaturase 1)
- Asb12 (ankyrin repeat and SOCS box-containing 12)
- Egr1 (early growth response 1)
- Scpep1 (serine carboxypeptidase 1)
- Arrdc2 (arrestin domain containing 2)
- Mt2 (metallothionein 2)
- Nudt16 (nudix hydrolase 16)
- Cxcl9 (C-X-C motif chemokine ligand 9)
- Atoh8 (atonal bHLH transcription factor 8)
- Insig1 (insulin induced gene 1)
- Lpp (LIM domain containing preferred translocation partner in lipoma)
- Eprs1 (glutamyl-prolyl-tRNA synthetase 1)
- Arl5a (ARF like GTPase 5A)
- Rb1cc1 (RB1-inducible coiled-coil 1)
- Fer1l5 (fer-1-like family member 5)
- Cyp26a1 (cytochrome P450, family 26, subfamily a, polypeptide 1)
- Ptpn3 (protein tyrosine phosphatase, non-receptor type 3)
- Aifm2 (AIF family member 2, ferroptosis suppressor)
- Elovl6 (ELOVL fatty acid elongase 6)
- Snrk (SNF related kinase)
- Enpp2 (ectonucleotide pyrophosphatase/phosphodiesterase 2)
- Lzts1 (leucine zipper tumor suppressor 1)
- Stat5a (signal transducer and activator of transcription 5A)
- Prkag2 (protein kinase AMP-activated non-catalytic subunit gamma 2)
- Ptprs (protein tyrosine phosphatase, receptor type, S)
- Slc43a1 (solute carrier family 43 member 1)
- Lrp5 (LDL receptor related protein 5)
- Tmem131 (transmembrane protein 131)
- Reep6 (receptor accessory protein 6)
- Hspb1 (heat shock protein family B (small) member 1)
- RT1-S3 (RT1 class Ib, locus S3)
- Aldh1b1 (aldehyde dehydrogenase 1 family, member B1)
- Orm1 (orosomucoid 1)
- Vegfa (vascular endothelial growth factor A)
- Albfm1 (albumin superfamily member 1)
- Trim25 (tripartite motif-containing 25)
- Ak4 (adenylate kinase 4)
- Cry2 (cryptochrome circadian regulator 2)
- Dgkd (diacylglycerol kinase, delta)
- Sowahc (sosondowah ankyrin repeat domain family member C)
- Midn (midnolin)
- Arhgap26 (Rho GTPase activating protein 26)
